TSPO
Homo sapiens, Harmonizome dataset CM4AI KOLF21J CRISPRi Gene Perturbation Atlas

translocator protein (18kDa). Present mainly in the mitochondrial compartment of peripheral tissues, the protein encoded by this gene interacts with some benzodiazepines and has different affinities than its endogenous counterpart. The protein is a key factor in the flow of cholesterol into mitochondria to permit the initiation of steroid hormone synthesis. Alternatively spliced transcript variants have been reported; one of the variants lacks an internal exon and is considered non-coding, and the other variants encode the same protein. [provided by RefSeq, Feb 2012] (NCBI Entrez Gene Database, 706)

Set type: gene perturbation
Association: gene-gene perturbation associations by differential expression of gene A following perturbation of gene B
Measurement: gene expression by RNA-seq

Increased expression (201):
GIGYF1 TNFRSF6B FGL2 TSGA13 SOX18 RUNDC3A CASP5 GRXCR2 TCHH CXorf65 NANOS3 OR51A7 GTF3C2 PLVAP FOLR1 CSRP3 FGF23 SLC6A7 UCN NPAP1 ALOX15 GJB1 HBA1 OXT CSNK2A3
SNTG2 CHRNA10 TDO2 FAM9B ALDH8A1 MRGPRX3 DCST1 PGBDF LCN15 DCUN1D2 KCNJ9 PAX7 KSR1 TUBB8 RSPO1 SHCBP1L CACNG1 MROH2B ASCL3 TEX53 AVPR1B MYH7 ELOVL3 KRT86 ZMYM2
OR1C1 SAG MIOX SPATA25 MT3 ALDOB FAM237A IRF2-DT C1orf232 CIMIP3 MYMK TMEM270 CATSPERZ PLPP4 FYB1 LY6H LY6K ATP2B3 KLRF1 SLC9A2 REC114 MYH10 TLR8 HSFX4 TMEM235
UROC1 XRN1 GLIPR1L2 GATA4 MLANA CSAG3 MKLN1 LTK DLK2 BEST3 FGFBP2 PPP1CC TRIM63 IL17B LRRC32 WDR48 WFDC6 WFDC9 CREG1 FAM209A CAGE1 TTC9B DRD3 WWC2 LHFPL1
EMX2 FBXO39 LRCOL1 GLYATL3 ERICH4 CEBPA RSPH10B2 EMP1 AQP9 CXCR6 LMOD3 ANP32A C1orf105 HGSNAT OTP OPALIN MEPE WNT2 FOXN1 GJC3 GOLGA8M SLC25A31 NCR3 IL1B UTS2R
SPEF1 GDPD4 B4GALNT2 CHCHD3 NT5C1B CTSZ DAW1 LRRC46 IL17D CHRM4 USP33 RERGL CLCA1 TRPM1 RTN4RL1 ANGPTL6 ANKRD2 TMPRSS12 SLCO1C1 FGF10 TGM5 PPP1R3C ANXA8 MMP10 PXT1
CEACAM16 FUT6 ABCA13 OR1B1 HCAR1 FZD9 TOP2A SIDT2 TMEM52 TLNRD1 KDM4B SMC6 S1PR1 POM121 GRID2 GJB3 ZBTB39 RUSC2 GEMIN4 LMF2 FASTK KLKB1 TCTA OARD1 TICAM2
GTF2A1 PDK3 TOR1AIP2 PWWP3B BACH1 G6PD ZNF518B C19orf38 DHODH STRN4 INPP5B E2F3 NR1H3 RAB22A ALG2 ALG11 NARF DIXDC1 ESCO1 BBOF1 CFL2 CRIP3 BCAS3 GON4L AHSP
TOM1

Decreased expression (92):
SETD7, ZSCAN16, DKC1, TUBB2A, SEMA3D, TSPO, GPR3, FITM2, C19orf73, SLC16A14, METTL21A, PLXNB2, GLB1L, ACO2, RASD2, KCP, DAGLB, LSMEM2, COL24A1, KLK14, MAMLD1, MTO1, MBD1, ALX3, C17orf113,
UBA7, MPPED1, ANKK1, MSC, MPL, CELF6, CHRNB4, CTXND1, OR2B6, CLDN9, LMNTD1, TLE6, ZNF436, GNGT2, TMPRSS11A, TMEM40, SCG2, NECTIN4, CHRNB2, RIBC1, KCNH3, HS3ST6, NIM1K, EDN1, CXCR5,
LCN2, AFAP1L1, TMEM132D, ZNF85, COL9A2, AHSG, CACNG3, TMEM88, EMCN, TP53INP2, CLN5, GPR179, B2M, SLC25A5, ATP1A1, ATRAID, RMDN3, P2RY1, ZNF205, CCDC15, CD79B, RARS1, FZD5, ANPEP, ZNF222,
USP44, AP1S1, OSBPL10, LYPLA2, SLC2A13, FAS, TMEM158, RIPK2, SLC4A3, MOB3B, GPNMB, ZNF680, ATP1A2, PALD1, OPRM1, FOS, CCR5AS
